Set: GSE166783_0_v_2_tp53_human
Species: Homo sapiens
Database: Harmonizome dataset RummaGEO Gene Perturbation Signatures
Description: wt ncs rpf material ribosome protected fragments neocarzinostatin (4 h) wild type hct116 vs tp53 ko ncs rpf material ribosome protected fragments neocarzinostatin (4 h) / hct116 (RummaGEO, )
Study: GSE166783
Link: https://rummageo.com/term-search?q=GSE166783
Set type: gene perturbation
Association: gene-gene perturbation associations by differential expression of genes across RNA-seq samples from NCBI GEO
Measurement: gene expression by RNA-seq

Increased expression (115):
- ANKHD1-EIF4EBP3 (ANKHD1-EIF4EBP3 readthrough)
- ANTXR2 (ANTXR cell adhesion molecule 2)
- ANXA3 (annexin A3)
- ARHGEF5 (Rho guanine nucleotide exchange factor 5)
- ARHGEF6 (Rac/Cdc42 guanine nucleotide exchange factor 6)
- ARL4A (ARF like GTPase 4A)
- ARL4C (ARF like GTPase 4C)
- ASAP2 (ArfGAP with SH3 domain, ankyrin repeat and PH domain 2)
- ATG10 (autophagy related 10)
- ATOX1 (antioxidant 1 copper chaperone)
- BHLHE41 (basic helix-loop-helix family member e41)
- BRME1 (break repair meiotic recombinase recruitment factor 1)
- CALB2 (calbindin 2)
- CAMK2D (calcium/calmodulin dependent protein kinase II delta)
- CAVIN3 (caveolae associated protein 3)
- CCDC61 (coiled-coil domain containing 61)
- CCL26 (C-C motif chemokine ligand 26)
- CCN2 (cellular communication network factor 2)
- CCNE1 (cyclin E1)
- CD83 (CD83 molecule)
- CFAP298-TCP10L (CFAP298-TCP10L readthrough)
- CLIP4 (CAP-Gly domain containing linker protein family member 4)
- COL13A1 (collagen type XIII alpha 1 chain)
- COL9A3 (collagen type IX alpha 3 chain)
- COMMD3-BMI1 (COMMD3-BMI1 readthrough)
- COX7B2 (cytochrome c oxidase subunit 7B2)
- CSF2 (colony stimulating factor 2)
- CXCL8 (C-X-C motif chemokine ligand 8)
- CYP24A1 (cytochrome P450 family 24 subfamily A member 1)
- DBNDD2 (dysbindin domain containing 2)
- DNAH14 (dynein axonemal heavy chain 14)
- DNAJB4 (DnaJ heat shock protein family (Hsp40) member B4)
- DNER (delta/notch like EGF repeat containing)
- EFR3B (EFR3 homolog B)
- ENO2 (enolase 2)
- FANCL (FA complementation group L)
- FMC1-LUC7L2 (FMC1-LUC7L2 readthrough)
- FRMD5 (FERM domain containing 5)
- FUT8 (fucosyltransferase 8)
- FXYD1 (FXYD domain containing ion transport regulator 1)
- GAB2 (GRB2 associated binding protein 2)
- GLI2 (GLI family zinc finger 2)
- GLIS3 (GLIS family zinc finger 3)
- GLYR1 (glyoxylate reductase 1 homolog)
- GOLT1A (golgi transport 1A)
- GSAP (gamma-secretase activating protein)
- HCN2 (hyperpolarization activated cyclic nucleotide gated potassium and sodium channel 2)
- HNRNPCL1 (heterogeneous nuclear ribonucleoprotein C like 1)
- ICE2 (interactor of little elongation complex ELL subunit 2)
- IER3 (immediate early response 3)
- IFRD1 (interferon related developmental regulator 1)
- IGFBP6 (insulin like growth factor binding protein 6)
- IPMK (inositol polyphosphate multikinase)
- ITGB8 (integrin subunit beta 8)
- KLHL4 (kelch like family member 4)
- KRT81 (keratin 81)
- KRT85 (keratin 85)
- KRT86 (keratin 86)
- LGALS1 (galectin 1)
- LRRC24 (leucine rich repeat containing 24)
- LRRFIP2 (LRR binding FLII interacting protein 2)
- MAP4K5 (mitogen-activated protein kinase kinase kinase kinase 5)
- MIA (MIA SH3 domain containing)
- MSX2 (msh homeobox 2)
- MTUS1 (microtubule associated scaffold protein 1)
- NAV3 (neuron navigator 3)
- NEBL (nebulette)
- NRG1 (neuregulin 1)
- OR51B5 (olfactory receptor family 51 subfamily B member 5)
- PDGFB (platelet derived growth factor subunit B)
- PHB2 (prohibitin 2)
- POLR1E (RNA polymerase I subunit E)
- PRICKLE1 (prickle planar cell polarity protein 1)
- PRSS23 (serine protease 23)
- PTHLH (parathyroid hormone like hormone)
- PTP4A1 (protein tyrosine phosphatase 4A1)
- REEP3 (receptor accessory protein 3)
- RIMKLA (ribosomal modification protein rimK like family member A)
- RND2 (Rho family GTPase 2)
- ROBO1 (roundabout guidance receptor 1)
- RTN4RL1 (reticulon 4 receptor like 1)
- RUNX1 (RUNX family transcription factor 1)
- S100A10 (S100 calcium binding protein A10)
- SAV1 (salvador family WW domain containing protein 1)
- SCN1B (sodium voltage-gated channel beta subunit 1)
- SEMA3A (semaphorin 3A)
- SERF1B (small EDRK-rich factor 1B)
- SGK1 (serum/glucocorticoid regulated kinase 1)
- SIX4 (SIX homeobox 4)
- SKIL (SKI like proto-oncogene)
- SLC16A9 (solute carrier family 16 member 9)
- SPIN3 (spindlin family member 3)
- STRA6 (signaling receptor and transporter of retinol STRA6)
- STXBP6 (syntaxin binding protein 6)
- SYN1 (synapsin I)
- TENM3 (teneurin transmembrane protein 3)
- TFAP2A (transcription factor AP-2 alpha)
- TIMM17B (translocase of inner mitochondrial membrane 17B)
- TINAGL1 (tubulointerstitial nephritis antigen like 1)
- TM4SF18 (transmembrane 4 L six family member 18)
- TNIK (TRAF2 and NCK interacting kinase)
- TPST1 (tyrosylprotein sulfotransferase 1)
- UPP1 (uridine phosphorylase 1)
- VAMP2 (vesicle associated membrane protein 2)
- VGF (VGF nerve growth factor inducible)
- VSNL1 (visinin like 1)
- WFDC3 (WAP four-disulfide core domain 3)
- WNT16 (Wnt family member 16)
- WWC2 (WW and C2 domain containing 2)
- WWOX (WW domain containing oxidoreductase)
- XDH (xanthine dehydrogenase)
- ZBED2 (zinc finger BED-type containing 2)
- ZNF738 (zinc finger protein 738)
- ZNF813 (zinc finger protein 813)
- ZNF827 (zinc finger protein 827)

Decreased expression (404):
ABCA1, ABCA12, ABCC2, ABCE1, ACAD11, ACER2, ACSM3, ACTA2, ACTG1, ADCY9, ADGRE2, ADGRF1, ADGRG6, AGL, AKR1C3, ALDH1L2, ALDH3A1, ALOX5, AMPD3, ANK1, ANO4, ANXA10, ANXA2, ANXA9, AOAH,
AP1G2, AP1S3, APAF1, APBB2, APOBEC3F, APOBEC3H, ARAF, AREG, ARFGEF2, ARHGAP18, ARHGAP26, ARHGAP42, ARRDC4, ARSI, ARVCF, AVL9, B2M, BACH2, BAX, BBC3, BCORL1, BLOC1S2, BTBD10, BTG2, BTK,
BTN3A3, C10orf95, CA12, CA2, CA8, CASP10, CASP4, CATSPERZ, CCDC28B, CCDC3, CCN3, CD151, CDIP1, CDPF1, CKMT1B, CLDN3, CLDN4, CLSTN3, CNTN1, CNTNAP1, CNTNAP3, COCH, CPM, CPOX, CPVL,
CREB5, CRISPLD2, CSNK2A3, CTSH, CYFIP2, CYP2J2, CYP4F11, CYP4F2, CYSRT1, DCTN5, DDB2, DDIT4L, DIRAS3, DLGAP1, DNAH2, DPEP1, DPP4, DPYSL3, DRC2, DSC3, DSG2, DYSF, EFNB1, EHF, EIF2AK4,
EIF3G, EIF4E3, ELFN2, ENC1, ENKD1, EPPK1, EPS8, EPS8L2, ERLN, ETV7, EXO5, FAM111A, FAM111B, FAM221A, FASN, FAT4, FBXO11, FDXR, FGD1, FGFR4, FHL2, FLNC, FN3K, FRK, FRYL,
FXYD6-FXYD2, GALNT5, GARIN5A, GBP2, GCA, GCC2, GCN1, GCNT3, GDF15, GFY, GGT1, GLT8D1, GNAI1, GNG2, GNL3, GP1BB, GPC1, GPC3, GPR15, GPR35, GPR87, GRAMD2B, GRHL3, H2AC11, H2BC13,
H3C7, HDAC2, HELZ2, HID1, HLA-E, HNF1A, HNF1B, HOXB8, HPCAL1, HSPB8, HSPH1, ICAM1, ID2, IER5, IFI35, IFIT3, IKBIP, IL1RAPL1, IL32, INAVA, INKA2, INPP5D, IRS1, ISG15, ITGA2,
ITGA9, KLHDC7A, KLHL30, KLRG2, KRT20, KRT23, KRT7, KRTAP2-2, KRTAP2-3, KSR1, L3MBTL3, LAMA2, LAMA4, LAMA5, LGALS3BP, LIMA1, LIPG, LMNTD1, LRG1, LRIG1, LRP10, LRRIQ1, LYNX1, MACC1, MAL2,
MAMDC2, MAN1A1, MAP2K6, MARCKS, MAST4, MCAM, MDM2, MEIOB, MFSD12, MGLL, MICALL2, MIMS1, MKX, MMP7, MNS1, MOXD1, MPP7, MSLN, MTHFD1, MUC13, MYCBP2, MYH9, MYO7A, MYRF, NECTIN4,
NEK4, NIPBL, NOLC1, NOS1AP, NOSTRIN, NOTCH1, NPM2, NRIP1, NUP210, ODAD2, PACS1, PALLD, PARD6B, PARP9, PBRM1, PBX1, PCDHAC1, PDE3B, PDE4B, PDE4D, PDLIM5, PEAR1, PEG10, PHGDH, PHLDA3,
PLCB2, PLCL2, PLEKHA6, PLK3, PLXNB2, PMF1-BGLAP, PODXL, PODXL2, POLH, POTEJ, PPM1D, PRDM1, PRKAA2, PROM1, PTCHD4, PTGES, PTGFRN, PTGS1, PTPRK, PXDN, RASSF3, RFTN1, RGL3, RGPD3, RGPD6,
RGS16, RGS2, RGS4, RIN1, RINL, RNMT, RPS4Y1, RRM2B, S100A4, SCG2, SCML1, SDCBP2, SDR16C5, SECTM1, SELENOP, SEMA7A, SEPTIN9, SERINC1, SERPINE1, SERPING1, SESN1, SESN2, SGPP2, SH3TC1, SIPA1L3,
SKAP1, SLC15A1, SLC16A6, SLC1A3, SLC20A2, SLC22A17, SLC26A7, SLC33A1, SLC43A3, SLC52A3, SLC7A8, SLCO4A1, SLTM, SMC1B, SMPDL3B, SNCG, SNTG2, SOX4, SPCS1, SPNS3, SQLE, SRFBP1, SRP72, SSTR5, ST14,
ST3GAL5, ST6GALNAC2, STEAP4, STON1-GTF2A1L, SULF2, SULT1A1, SULT1A2, SULT1A3, SULT1A4, SYK, SYT12, TACSTD2, TAGLN, TCEAL4, TESC, TFAP2E, TFPI, TGM2, TIGAR, TIMP3, TMC4, TMEM139, TMEM200A, TMEM217, TMT1B,
TNFRSF10B, TNFRSF10C, TNFRSF6B, TOMM34, TP53, TP53INP1, TRIB1, TRIB2, TRIM15, TRIM38, TRNP1, TSPAN14, TSPAN7, TTC39C, TTR, TUBB, TWIST1, TXNDC16, TXNDC17, UBE2H, UCP2, VASH2, VCAN, VCL, VPS35L,
WDR35, WLS, XPC, ZFP30, ZFP42, ZMAT3, ZNF136, ZNF221, ZNF222, ZNF234, ZNF266, ZNF350, ZNF391, ZNF426, ZNF432, ZNF440, ZNF462, ZNF485, ZNF502, ZNF550, ZNF566, ZNF599, ZNF600, ZNF613, ZNF615,
ZNF780B, ZNF79, ZNF850, ZNFX1
